Organism: Mus musculus
Source: Enrichr library TF Perturbations Followed by Expression
Set type: genes differentially expressed after knockdown, knockout, mutation or overexpression of the named gene
Resource: http://www.ncbi.nlm.nih.gov/geo/

Up-regulated or higher (263):
Abca1, Adam8, Adgre1, Aif1, Alox5ap, Anapc13, Antxr2, Anxa2, Apobec1, Apoe, Arhgdib, Arl4c, Arpc2, Arpc3, Asah1, Atp1b3, Atrip, B2m, B3galnt1, B4galt6, Bag1, Basp1, Bcap31, Bccip, C1qa,
C1qb, C3ar1, Calm2, Capza2, Ccl5, Ccni, Ccr5, Cd302, Cd44, Cd47, Cd48, Cd53, Cd5l, Cd68, Cd72, Cd84, Cd99, Cdc34, Cdc42, Cdk1, Cdk2ap1, Cept1, Clec4d, Clic1, Clic4,
Clta, Cnih1, Cop1, Cox7a2, Cox7c, Csde1, Cst3, Ctsc, Ctsl, Ctss, Cxcl16, Cybb, Dnajc7, Dusp1, Dynlrb1, Dynlt3, Eapp, Eef1a1, Eef1b2, Eif3f, Eif4a1, Eif5a, Ero1a, Evi2a, Evi2b,
Fau, Fbxw11, Fcgr4, Folr2, Fos, Fth1, Fxyd5, Fyb1, Gabarap, Gclm, Glipr1, Glrx, Gmfg, Gnas, Gng5, Gpr65, Gpx1, H2az1, H2bc13, Hexb, Hsbp1, Hsp90ab1, Ifi209, Ifih1, Ifit3,
Ifitm3, Igf1, Il10rb, Iscu, Itgam, Itm2b, Kcnn4, Mpp1, Kxd1, Lair1, Lamtor5, Lgals1, Lgals3bp, Lgals9, Limd2, Lpl, Lpxn, Lst1, Ly86, Mafb, Map4k3, Mapk1, MARC2, Mcm6, Metrnl,
Mgst1, Mpeg1, Mrpl30, Ms4a7, Myd88, Myl6, Ncf2, Nckap1l, Ndfip1, Ndufa3, Ndufv3, Nedd8, Nmt1, Oaz1, Otulinl, P2ry6, Pacsin2, Parp9, Pcbp1, Pcna, Pdia3, Pf4, Picalm, Pkm, Plin2,
Pltp, Pnp, Polr2k, Pomp, Ppia, Ppp2ca, Prdx1, Psenen, Psma2, Psma4, Psmb7, Psme2, Ptp4a2, Ptpn18, Ptpra, Ptprc, Rac1, Rap1b, Rgs1, Rgs2, Rhob, Rhoq, Rnase4, Rnf130, Rnf149,
Rpl11, Rpl13, Rpl19, Rpl26, Rpl27, Rpl3, Rpl34, Rpl35, Rpl35a, Rpl36, Rpl36al, Rpl36a, Rpl37a, Rpl38, Rpl39, Rpl4, Rpl5, Rpl6, Rpl7, Rpl7a, Rpl9, Rps11, Rps14, Rps15, Rps15a, Rps2,
Rps21, Rps23, Rps24, Rps25, Rps26, Rps27a, Rps28, Rps3, Rps4x, Rps6, Rtn4, Rtp4, S100a4, S100a6, Saraf, Scand1, Cd36, Scpep1, Sdcbp, Sft2d1, Spp1, Shisa5, Sirpa, Slamf9, Slc40a1,
Slirp, Snrpe, Snx17, Snx2, Spi1, Sptssa, Sqstm1, Srsf5, Stap1, Stk17b, Svbp, Taf10, Tcp1, Tgfb1, Tgfbi, Themis2, Tifa, Timp2, Tlr8, Tm6sf1, Tma7, Tmem160, Tmem176b, Tmsb4x, Tmub2,
Lcp1, Tpd52, Tuba1b, Uqcrb, Vamp8, Vdac3, Vim, Wnk1, Ybx1, Ywhah, Zdhhc14, Znrd2

Down-regulated or lower (260):
Aamp, Abcg1, Acadvl, Acp5, Actb, Actg1, Actn4, Actr2, Adgre5, Akr1a1, Alas1, Aldoa, Anpep, Anxa5, Ap2s1, Aplp2, Arglu1, Arhgdia, Arhgef1, Arpc1a, Arpc1b, Arrb2, Atad3a, Atp5f1b, Atp5f1c,
Atp5f1e, Atp5mc1, Atp5mc3, Atp5pf, Atp6ap1, Atp6ap2, Atp6v0c, Atp6v0d1, Atp6v0e, Atp6v1b2, Atp6v1c1, Atp6v1e1, Atp6v1g1, Bax, Bhlhe40, Blnk, Blvrb, Brd4, C1qbp, Calr, Capn15, Capzb, Ccrl2, Cd52, Cd74,
Cd9, Cebpb, Cerk, Cfl1, Chchd2l2, Cic, Ckb, Clec7a, Cltc, Cnppd1, Cops9, Cox4i1, Cox5b, Cox6c, Coxfa4, Cpsf1, Creg1, Crip1, Csf1r, CSF2RBP1, Csk, Cstb, Ctnnb1, Ctsa, Ctsb,
Ctsd, Ctsh, Ctsz, Cyba, Cyth1, Dapk1, Dgkz, Dhrs3, Dhrs7, Dnmt3a, Dync1h1, Edem2, Eef2, Eif3c, Eif3g, Elovl1, Emb, Emp3, Esyt1, Etfa, Evl, Fabp4, Fabp5, Fbxo38, Fcgr2b,
Flna, Gabarapl1, Gadd45a, Gas6, Gba1, Gltp, Gm2a, Gng12, Gnl3, Gns, Gpnmb, Gpr137b, Grn, Gsto1, H3f3b, Hexa, Hipk2, Hnrnpf, Hnrnpll, Hspa5, Idh1, Ifi30, Ilk, Impact, Iqsec1,
Itgax, Itgb2, Bri3, Lamp1, Lamtor3, Laptm5, Ldha, Lgals3, Lgmn, Lilrb4a, Lipa, Litaf, Lrp1, Lrpap1, Lxn, Man2b1, Mfge8, Mif, Mindy1, Mpc1, Mroh1, Msrb1, Psap, Myo1f, Myo9b,
Myof, Nagk, Ndufb3, Ndufs3, Ndufs7, Neat1, Niban2, Ninj1, Nisch, Npc1, Npc2, Nr1h2, Nrp2, Nucb1, P2rx4, Pabpc1, Pabpn1, Pdgfa, Pebp1, Pfn1, Pgd, Pla2g7, Pld3, Plk2, Plxnb2,
Plxnd1, Polr2k, Polr2l, Prkcb, Prkcd, Psmb3, Psmb4, Psmb5, Psmd14, Psmd8, Tep1, Ptk2b, Ptma, Ptpre, Pmp22, Rab7, Rabac1, Rac2, Renbp, Rilpl2, Rnh1, Rpl12, Rpl13a, Rpl14, Rpl23,
Rpl23a, Rpl27a, Rpl28, Rpl41, Rplp1, Rplp2, Rpn1, Rps17, Rps5, S100a11, Sbds, Sdhb, Sec61g, Selenop, Sema4d, Septin9, Sgk1, Sh3bgrl3, Shkbp1, Slc11a1, Slc15a3, Slc25a3, Slc25a5, Slc29a1, Slc38a1,
Slc39a7, Slc48a1, Slc6a8, Snrpg, Spcs3, Stt3b, Sub1, Taldo1, Tapbp, Tbxas1, Tceal9, Tcirg1, Tecpr1, Tgm2, Timm8b, Tkt, Tlr2, Tmbim6, Tmem131, Tmsb10, Tnip1, Tomm6, Tpra1, Tpt1, Trem2,
Tyrobp, U2af2, Ucp2, Unc93b1, Vcp, Vdac2, Vps26a, Vps28, Vti1b, Xist

Gene set: VDR KO MOUSE GSE2421 CREEDSID GENE 1152
Study: GSE2421
